Set: POP7
Species: Homo sapiens
Database: Harmonizome dataset CM4AI KOLF21J CRISPRi Gene Perturbation Atlas
Description: processing of precursor 7, ribonuclease P/MRP subunit (S. cerevisiae).  (NCBI Entrez Gene Database, 10248)
Set type: gene perturbation
Association: gene-gene perturbation associations by differential expression of gene A following perturbation of gene B
Measurement: gene expression by RNA-seq

Increased expression (225):
IZUMO1 SCN2A SLC46A3 RAI2 CX3CL1 ADRB2 MUC6 NOXO1 HGF CDNF SERPINE1 RUNDC3A SLC26A4 FGF23 CPED1 LBHD1 SMPDL3A P2RY6 GOSR1 KLHL35 ZNF287 RASL10A MYO7A SPOCK2 FGF20
MRPL53 SLC25A45 SFTPB GNAT2 GMFG KIAA2012 CPB2 F2 DPPA3 SUSD5 NPIPA8 GNRHR CRYGN HAS1 CA9 FAM131A PROB1 EDEM2 AADACL4 LRRC56 KCNJ4 SIKE1 LYVE1 TNIP2 GYPB
TRPV3 NFU1 RPS21-DT H4C1 SELENOI ELFN2 YPEL4 PNLIPRP2 KLB IMPG2 TBC1D9 FAM107A NPIPB7 GDF9 AJM1 KASH5 AGA-DT LIPT2-AS1 NPIPA6 PNMA8C GNG5B SPAAR TEX46 H4C13 CHCT1
ATP5MGL DUSP29 PNPLA1 STARD6 S1PR2 CXCL14 UROC1 MEOX2 SP140 COL6A6 THPO LTBP2 C5orf58 EIF4A1 DMP1 TPTE MIP VCX3A VCX3B PGA3 UTS2 TACR2 CLDN22 S100P C6orf118
C1QL2 CCK SLC9A2 CAPN14 TMC3 MBOAT4 SLC7A9 OAZ3 CALHM2 CD52 HSD17B1 GABRR2 C22orf42 PCDHGA8 ZFP92 ZNF333 KLF5 KLF4 ANKRD65 PLSCR5 ZSCAN4 NIM1K CDC20B CERKL EFCAB9
DQX1 SPANXC AQP6 CYP2C18 RELN CTXN2 CD27 RGS6 TMPPE SH2D1B PFN4 LRRC25 LGALS14 TSPAN16 SPATA16 BCL2A1 PSG7 ITGA8 BCL2L10 ITGA11 MAOB ARL13A TF LSMEM2 RBM20
NT5DC4 YWHAE SIGLEC15 TPTE2 CHST1 TTBK1 GRAP2 GPRASP1 GGN RAB7B SERPINC1 MMACHC ANGPTL3 SHBG GREM1 PM20D1 EPN2 ANKRD30A PRG2 CCR10 OVCH2 LDHC CSNK2A3 NWD2 CENPM
FGF6 BTBD19 PODN ECHS1 GK APOL6 STMND1 SLITRK1 ACTR3C PSORS1C1 AGGF1 HSPB9 DAND5 DDX6 PHOSPHO1 ALDH1L1 ZMYND15 FAM25G PHPT1 HMGCR SOD2 DNAJC16 TTC23 ZNF468 TMEM131L
PAGR1 TMEM200C TSLIG3C ACSL6 TARBP2 MT1M TECPR1 SAE1 CSTPP1 NME4 SPATA2 SYPL1 USP15 RAD23B ATG13 TTPAL AIMP1 PSME3 SYCP2L ANKIB1 RAD50 ZNF787 NOL9 AHR DMAP1

Decreased expression (113):
- HMGA2 (high mobility group AT-hook 2)
- NR4A1 (nuclear receptor subfamily 4 group A member 1)
- ZNF260 (zinc finger protein 260)
- PTPN3 (protein tyrosine phosphatase non-receptor type 3)
- SFPQ (splicing factor proline and glutamine rich)
- TMEM114 (transmembrane protein 114)
- FNDC3A (fibronectin type III domain containing 3A)
- ZSCAN2 (zinc finger and SCAN domain containing 2)
- CLCN2 (chloride voltage-gated channel 2)
- SOAT1 (sterol O-acyltransferase 1)
- PEX3 (peroxisomal biogenesis factor 3)
- LCMT2 (leucine carboxyl methyltransferase 2)
- HOMER3 (homer scaffold protein 3)
- ZNF646 (zinc finger protein 646)
- MTDH (metadherin)
- ZNF816 (zinc finger protein 816)
- SLC26A6 (solute carrier family 26 member 6)
- DCAKD (dephospho-CoA kinase domain containing)
- NECAB2 (N-terminal EF-hand calcium binding protein 2)
- EYA2 (EYA transcriptional coactivator and phosphatase 2)
- EP400 (E1A binding protein p400)
- LMLN (leishmanolysin like peptidase)
- SMTNL2 (smoothelin like 2)
- ODAD3 (outer dynein arm docking complex subunit 3)
- GADD45B (growth arrest and DNA damage inducible beta)
- SIRT1 (sirtuin 1)
- EBNA1BP2 (EBNA1 binding protein 2)
- FAM151B (family with sequence similarity 151 member B)
- SMIM14 (small integral membrane protein 14)
- NUDT8 (nudix hydrolase 8)
- SCARF2 (scavenger receptor class F member 2)
- ADAM15 (ADAM metallopeptidase domain 15)
- ZNF419 (zinc finger protein 419)
- CDKN1B (cyclin dependent kinase inhibitor 1B)
- ZNF699 (zinc finger protein 699)
- MTHFS (methenyltetrahydrofolate synthetase)
- GJC1 (gap junction protein gamma 1)
- AOX1 (aldehyde oxidase 1)
- OTUD1 (OTU deubiquitinase 1)
- KIF13A (kinesin family member 13A)
- SYDE2 (synapse defective Rho GTPase homolog 2)
- SNX11 (sorting nexin 11)
- RIT2 (Ras like without CAAX 2)
- SCAND3 (SCAN domain containing 3)
- GJB7 (gap junction protein beta 7)
- NFIC (nuclear factor I C)
- DNAJC15 (DnaJ heat shock protein family (Hsp40) member C15)
- FDX2 (ferredoxin 2)
- SNN (stannin)
- EHD2 (EH domain containing 2)
- RPRD2 (regulation of nuclear pre-mRNA domain containing 2)
- SLC6A16 (solute carrier family 6 member 16)
- SPTBN1 (spectrin beta, non-erythrocytic 1)
- IRF7 (interferon regulatory factor 7)
- FYB2 (FYN binding protein 2)
- KY (kyphoscoliosis peptidase)
- LEAP2 (liver enriched antimicrobial peptide 2)
- ACSL1 (acyl-CoA synthetase long chain family member 1)
- ACTL6B (actin like 6B)
- PRDM7 (PR/SET domain 7)
- KIRREL1 (kirre like nephrin family adhesion molecule 1)
- HCFC2 (host cell factor C2)
- VSTM2B (V-set and transmembrane domain containing 2B)
- KCNAB1 (potassium voltage-gated channel subfamily A regulatory beta subunit 1)
- IRF4 (interferon regulatory factor 4)
- HRH3 (histamine receptor H3)
- TMEM191C (transmembrane protein 191C)
- SPRYD3 (SPRY domain containing 3)
- HHIPL1 (HHIP like 1)
- PTGDS (prostaglandin D2 synthase)
- PTGDR (prostaglandin D2 receptor)
- RPGRIP1 (RPGR interacting protein 1)
- NGF (nerve growth factor)
- RGS11 (regulator of G protein signaling 11)
- PEBP4 (phosphatidylethanolamine binding protein 4)
- C2CD4C (C2 calcium dependent domain containing 4C)
- CEL (carboxyl ester lipase)
- PYGO1 (pygopus family PHD finger 1)
- GPHA2 (glycoprotein hormone subunit alpha 2)
- MAGEL2 (MAGE family member L2)
- CYP2J2 (cytochrome P450 family 2 subfamily J member 2)
- RGL4 (ral guanine nucleotide dissociation stimulator like 4)
- ICAM5 (intercellular adhesion molecule 5)
- SMCO2 (single-pass membrane protein with coiled-coil domains 2)
- RAMP1 (receptor activity modifying protein 1)
- C2CD2L (C2CD2 like)
- ZNF404 (zinc finger protein 404)
- CHRNB3 (cholinergic receptor nicotinic beta 3 subunit)
- STAG1 (STAG1 cohesin complex component)
- RRBP1 (ribosome binding protein 1)
- NOS1 (nitric oxide synthase 1)
- MMP25 (matrix metallopeptidase 25)
- MMADHC (metabolism of cobalamin associated D)
- ARL6IP5 (ARF like GTPase 6 interacting protein 5)
- ENTPD5 (ectonucleoside triphosphate diphosphohydrolase 5)
- TAC1 (tachykinin precursor 1)
- SERINC5 (serine incorporator 5)
- DNM1L (dynamin 1L)
- SOX11 (SRY-box transcription factor 11)
- PRPF6 (pre-mRNA processing factor 6)
- CCDC144A (coiled-coil domain containing 144A)
- PAK5 (p21 (RAC1) activated kinase 5)
- PSMD10 (proteasome 26S subunit, non-ATPase 10)
- FOXP1 (forkhead box P1)
- LETM2 (leucine zipper and EF-hand containing transmembrane protein 2)
- GABRB1 (gamma-aminobutyric acid type A receptor subunit beta1)
- WDR59 (WD repeat domain 59)
- PPCS (phosphopantothenoylcysteine synthetase)
- BAALC (BAALC binder of MAP3K1 and KLF4)
- NUB1 (negative regulator of ubiquitin like proteins 1)
- PI4KB (phosphatidylinositol 4-kinase beta)
- TGFA (transforming growth factor alpha)
- OTOG (otogelin)
